# Lrpprc-Mediated Folding Mitochondrial Transcriptome GSE100732 1

Organism: Mus musculus
Source: Enrichr library RNAseq Automatic GEO Signatures Mouse
Set type: genes differentially expressed between conditions of a GEO RNA-seq study

Up-regulated or higher (250):
Rab3gap2 Ppfibp1 Gsto1 Shmt2 Ero1a Picalm Por Btf3 Tars1 Arhgef2 Rps28 Dera Glce Mif Ephx1 Ppp1r14b Asns Lonp1 Il6st Nln Avpi1 Phf10 Eif4ebp1 Acaca Vmn2r3
Eif3d Cdv3 Nin Rps27a Eif4b Anxa3 Upp1 Sgpl1 Ubxn1 Rps26 Etv5 Mthfd1l Zdhhc2 Lrp13 Myo1c Rsph3b Enah Acot9 Tubb2b Slc7a11 Def8 Akip1 Dhx37 Gpi1 Man2b2
Prkar1a Mknk1 Rps8 Anxa5 Gemin5 Gars1 Bop1 Chmp3 Dennd4a Dmxl2 Cars1 Spsb2 Prkcd Plk2 Sars1 Ascc2 Ednrb Gyg1 Ghitm S100a13 Rpl39 Yars1 Scpep1 Atf4 Pxk
Eprs1 Plxnb2 Pgam1 Ccn2 Ighg2c Loxl4 Selenow Hspa9 Nsa2 Gsta2 Rpl36a Pgm2 Ern1 Akr1b7 Htatip2 Avil Txnrd1 Cyb5r1 Steap2 Eno1 Sqstm1 Gtpbp4 Mfge8 Leprotl1 Tenm4
Gbe1 Atp5if1 Maea Dpp3 Afg3l2 Esd Hax1 Optn Myo5a Gipc1 Eif3c Lap3 Slc19a2 Aldh18a1 Qsox1 Ell2 Rhbdd1 Slc1a4 Plcg2 Tagap1 Zfp568 Ccdc136 Iars1 Dlg2 Nppa
Plekho1 Clic5 Otulin Sugt1 Tgm2 Niban1 Atp6v1h Elovl1 Pcgf5 Acox2 Atic Dthd1 Cdsn Ehd4 Shisa3 Rpl4 Dusp4 Pfkp Tcea1 Kif5b Aldh1l2 Nlrc3 Rpl10-ps3 Nars1 Ipo7
Mthfd2 Shc1 Jpt1 Ftl1 Zfp385b Ipo4 Slc30a4 Fhl1 Cpeb1 Aprt Maoa Xirp2 Phgdh Prep Lars1 Eif4a1 Ndrg4 Gsta1 Rtn4 Rps12-ps3 Nsun2 Gapdh Agap1 Uba3 Map1b
Polr3g Ppia Anxa7 Rpl13a Odc1 Cfl1 Adss1 Rars1 Rexo2 Stard5 Snd1 Spart Ctps1 Limk2 Eef1a1 Rnf185 Pck2 Smurf1 Rusc2 Gm10275 Slc7a3 Ppp1r15a Srxn1 Fez2 Vars1
Uchl3 Phlda3 Slc38a1 Adm2 Psma5 Hif1a Mars1 Tfcp2l1 Grb10 Wdfy1 Eif3a Cd63 Slc3a2 Ostn Snap91 Grpel2 Slc7a5 Atp6v1a Ankrd1 Stbd1 Aars1 Npm1 Rps24 Abce1 Pycr1
Gm10123 Dnajc2 Trim47 Rplp1 Abcc4 Vasp Dpysl3 Xpot Tmem144 Trib3 Rpl3 Bcat1 Lgals3 Ddit3 Atp1b1 Atf5 Ahnak2 Sesn2 Nupr1 Arpc2 Eif2s2 Arfgap3 Hk1 Msn Nucleolin

Down-regulated or lower (250):
A530016L24Rik A930018M24Rik Abat Abhd18 Acad12 Ackr3 Acsm5 Adamts7 Adcy1 Adra1a Adrb1 Agtpbp1 Ahdc1 Aldh4a1 Aldh5a1 Angpt1 Anks1 Ano5 Aqp4 Arhgap20 Armh4 Asb14 Asb15 Asb18 Asb5
Atp1a2 Atp2a2 Cacna2d1 Cacnb2 Camk2a Camk2b Cars2 Ccdc9b Celsr3 Ces1d Chd6 Cilp2 Clasp1 Clcn1 Cmss1 Cmya5 Cox7a1 Cpeb3 Cpn2 Cpt2 Crhr2 Cryba4 Csdc2 Cux2 D3Ertd751e
Daam1 Dbt Dglucy Dnajc28 Gpt Dpf3 Drc8 Echdc3 Efnb3 Egln1 Enpp2 Epha4 Erc1 Fam131a Fbxw7 Fhip1a Fhl2 Fitm1 Fitm2 Frem2 Fsd2 Gal3st3 Gatd3a Gcat Gcdh
Gdpd5 Ggnbp1 Ghr Gm13340 Gm13341 Gm14443 Gm28437 Gm28438 Gm28661 Gm29216 Gm31663 Gm9821 Gmpr Gpr155 Gpr22 Gramd4 Grb14 Gstk1 Gstm7 Gzmm Helz Hhatl Hjv Hnmt Hopx
Hrc Ift81 Il15 Irs1 Ivd Kansl1l Kbtbd3 Kcnb1 Kcng2 Kcnh2 Kcnip2 Kcnj2 Kcnj3 Kcnn2 Kcnq1 Kcnv2 Klhdc1 Klhdc8a Klhl23 Klhl24 Klhl30 Klhl31 Klhl33 Klhl40 Ky
Lbh Ldhd Lgr6 Lix1 Lmntd1 Lmtk2 Lrpprc Lrrc15 Lrrc30 Lrrc3b Macrod1 Maob Mapk10 Mccc2 Med12l Miga2 Mims1 Mme Mmut Mogat2 Mpv17 mt-Atp6 mt-Atp8 mt-Co1 mt-Co3
mt-Cytb mt-Nd2 mt-Nd3 mt-Nd4 mt-Nd4l mt-Nd5 mt-Nd6 Mybpc2 Myo5c Myot Nqo2 Nr3c2 Nt5c1a Nudt4 Ogdhl Osgepl1 Palld Palmd Paqr9 Pcp4l1 Pde3a Pdf Pdp2 Pdzrn4 Phkg1
Phtf2 Phyhip Pkd2l2 Pkig Pla2g5 Pln Plxnb1 Podxl2 Ppm1k Ppp1r14c Prlr Prr29 Ptgfr Pwwp4c Pxmp2 Pyurf Qsox2 Rasgrp2 Rbfox1 Rbm38 Reep5 Rgs2 Rhbdl3 Ric8b Rnf207
Rp1 RP23-234F23.1 Rpl3l Rtl8a Rtn2 Rtn4r Ryr2 Sbk2 Sbk3 Scn4a Sh3rf2 Slc16a10 Slc22a3 Slc25a26 Slc26a6 Slc36a2 Slc9a2 Slf1 Smco1 Sned1 Sox6 Srpk3 Sspn Sstr3 Stard10
Strit1 Svip Synpo2 Tbc1d16 Tbc1d4 Tcaim Tcp11l2 Tet1 Thrb Tle5 Tmem143 Tmem50b Tmem65 Tmem94 Tnni3 Tnni3k Tnrc6b Tppp Trim7 Wfdc1 Whrn Wnk2 Yipf7 Zfp970 Zfyve21

Study: GSE100732
